Set: A549_Alendronate sodium trihydrate_100nM_24h
Species: Homo sapiens
Database: Harmonizome dataset Sci-Plex Drug Perturbation Signatures
Description: Alendronate sodium trihydrate 100nM perturbation in A549 cell line at 24h timepoint (Sci-Plex)
Set type: drug perturbation
Association: gene-drug perturbation associations by differential expression of gene following drug perturbation
Measurement: gene expression by RNA-seq

Increased expression (500):
GAPDH, FTL, ALDH1A1, KRT81, ASPH, GPX2, PKM, CA12, ENO1, ALDH3A1, KRT18, CPLX2, RPLP1, MAP1B, SPTBN1, AKR1B10, GNPDA1, KRT8, TPI1, MAP7, UGDH, ANXA1, AGR2, VPS72, TUBA1B,
KYNU, SCD, RPL19, RPS2, NPAS2, EREG, SLC7A11, TUBB, VCP, AGAP1, RPL13A, NRDC, AKAP12, NEBL, HSP90AA1, HNRNPU, RBM15, MYO1E, STK24, FTH1, RPS29, RPLP0, DUSP16, TMSB10, ATP2B1,
RAD51B, NF1, PSMD2, MAML3, TOP2A, LDHA, RRBP1, ACTN4, S100A6, AKR1C2, YEATS2, ATG10, HRNR, CRK, RPS23, TPM3, PRKCA, USF2, LIN9, GATAD2B, PFN1, ST3GAL1, RPL37A, YWHAB, METTL15,
EMP3, TMCC1, HSPB1, RSRC1, FBL, CAPNS1, DYNC1LI2, PBX1, REXO2, TRAPPC9, PLP2, HDLBP, MED13L, GRAMD1B, RHOBTB1, ARHGAP26, GARRE1, ADAR, BICC1, IRF3, ACLY, BLTP2, PHAX, GSTP1, CALM1,
MYO9B, LOC112694756, EEF1B2, WNT7B, FDPS, KDM2A, ITFG1, PRKD1, DIAPH1, DNM2, SMIM44, MGST1, PPFIA1, EPS8, ABLIM1, MRTFA, DST, ANP32B, SETX, RPL3, CCT3, TANGO6, PLEKHA7, NSD1, SET,
GRB2, TOB1, AKR1B1, SDK1, COX7C, SH3KBP1, MUSK, COX8A, PHB2, TSPAN14, DCAF7, NCKAP1, GNAS, AGO2, RPL15, LDAH, CALR, RAP1GDS1, TLN1, PDE3A, NUDT5, DDI2, TRAP1, KIAA0232, STRBP,
EPN2, ADGRE5, BRI3BP, ZNF592, MYH9, DNAJC7, ATAD5, CRIM1, HABP4, CAB39, RANBP17, MAP4, NTN4, SPECC1, BARD1, YWHAZ, ABCC5, RPL37, RHOA, PRKDC, CNKSR3, PSMC3, SMG1, PTK2, VTA1,
PHF14, BRCA1, STRN3, NAA15, TCF7L2, OSMR, TATDN3, AQR, CALM2, HMGB1, RPL9, CLIC1, FASN, GALNT15, SLC25A13, ZFP64, CLIP1, DNAJC13, ZFP36L1, TAOK1, BAZ2B, PDIA6, RPS3, CYBA, INTS7,
HPCAL1, PLPP2, NHSL1, CYRIB, CD81, CCND1, ARFGEF1, PTDSS1, PRDX5, LRRC58, WWTR1, CWF19L2, NONO, EIF5AL1, AP1G1, RPL39, NOL10, RPSA, RPL18, PTMS, PSMC4, CNNM2, MLPH, WDHD1, MPG,
IARS1, CDC42BPB, ZNF367, KLF7, DCAF5, MYL6, CYB5B, XPO1, KIF2A, CEBPZ, POLR2E, PRELID2, PDE7B, PHACTR4, BMP6, PTP4A2, ARHGAP11B, CENPF, PRR11, LIPH, MKI67, DLG1, PA2G4, NOLC1, ANKRD26,
CIAPIN1, PIK3C2A, TLK1, RPS8, PDSS1, DNAJC5, HCFC1, S100A11, FLNA, ATP5MJ, PTPRF, ZSCAN5A, SIPA1L1, MBNL1, TMEM181, RHOC, SRPK1, TTC27, ELOVL6, TXNL1, PRKX, RPL38, USP37, USP14, DARS1,
PTPN2, SCGB2B2, PYGB, BSG, MCM4, CEMIP2, COX15, SLC4A7, MKNK2, RBBP6, SEC24B, RPS20, CHD1, C12orf75, ILF3, WDR76, TLK2, SLX4IP, PPP1CC, PRR14L, NCOR2, SNX13, EIF4G2, ANKH, LASP1,
UBE2G2, CTSA, ARHGDIA, TTLL10, DNAJC22, STT3B, BBS4, MAF1, TMEM141, PIP5K1A, LRP5, PLEKHB2, CFDP1, SLC25A5, CCT5, CARS1, BORCS5, PKN1, COX4I1, AURKB, NFATC3, RPL36, SLCO3A1, XRRA1, RAB3GAP2,
EFTUD2, LRIF1, TNPO3, MYO5C, CSGALNACT1, MYO1B, SCN8A, EIF4B, PCSK7, AP2A1, USP24, BCL3, MSH6, XPO7, TGFB1, EDF1, SLC12A9, YBX1, CD99L2, PAFAH1B1, DHX8, ULK4, ARL6IP1, RPS7, PUS7,
ZNF169, SNX24, RPS17, DCUN1D4, OGA, ZNFX1, ZNF3, CLN8, MTBP, IDH1, ATXN7L1, COLGALT1, ACOT9, RNASEH1, VIRMA, NOP56, FUBP3, GLYR1, RDH10, TMED2, SERGEF, GPR135, CSRP1, EIF3B, IGF2BP1,
P4HA1, ALG8, SUPT16H, CEP112, WDR12, ANKLE2, CTDNEP1, SLK, DIMT1, SRGAP2, KIF16B, GRWD1, VASP, ANKRD28, RPS27, RSL1D1, NT5DC2, CDC42SE2, BRMS1L, EFCAB13, NPDC1, CAMK2D, RPS15A, VARS1, NUP107,
SRP72, EYA3, NDUFV1, PIK3CB, VPS16, CS, MTFMT, NAP1L4, TSC22D2, DHTKD1, TUFM, NCBP3, PDE10A, ACTR1A, NEK7, MAN2B1, BAX, SMG7, MAP3K13, WASF2, MAPKAPK2, DCLK2, SIN3A, SNX8, CD151,
DTWD2, NFE2L1, BTBD10, NEDD8, S100A10, INTS10, SSH1, RECQL, RPL32, GJD3, TOMM7, ZC3HAV1, TMEM97, STK4, RNF169, MAP2K3, ROCK1, BCL2L2-PABPN1, RPS6, DCTN1, MBOAT2, VSIG10, SH3PXD2A, ADPGK, CCDC125,
UQCC2, RPL26, TMX4, TSKU, MB21D2, SLC6A4, MMS22L, ZNF518A, FANCM, DOCK1, UBTF, HJURP, GABRB3, DTYMK, LMNB1, WDR59, ETV6, ASXL2, UFC1, DSPP, NUP214, HERC2, ELMOD3, ADNP, TTC7B,
FAT1, JADE3, ARID1A, EEA1, HOMER1, FLYWCH1, PTPRJ, NAA16, TM4SF1, DEPDC1B, ST3GAL2, MARCKS, SLC39A4, DHX35, OSBPL9, HMGA1, TBC1D23, ZFAND5, SF3A3, C11orf58, TRIM56, RFC3, ZNF567, NR2C1, RPS21

Decreased expression (500):
CNTN1, ABCC3, RAB10, NFAT5, FN1, SIPA1L3, SLC12A2, THSD7A, MTUS1, SQSTM1, ERC2, CHD9, IGF1R, PCDHB16, SYT1, TBC1D8, ANXA4, ABCC4, CACNA2D1, ARHGAP5, SLC7A5, CNTNAP3B, ANXA2, ACSL3, AOPEP,
PPP3CA, PDE4D, MUC5B, TNFRSF10B, GRAMD1A, GPCPD1, HIF1A, DAPK1, CD44, LPGAT1, CACNA1D, THSD4, SRGAP1, RBM39, EXT1, APP, PTPRK, ABCC2, RERE, EHBP1, TACC1, HNRNPUL1, MICU1, GPC6, ALCAM,
USP32, CP, ZFAND3, TNS3, ZBTB20, GCLC, PSME4, SYNE2, PPP1R9A, MYADM, IGF2BP3, MSI2, NRG1, UBAP2, MYOF, LRP6, GBE1, BMPR1B, SMYD3, BPTF, LRMDA, HIPK2, THADA, NPLOC4, RBM47,
MLEC, ZMYM2, SPATS2, EPB41L4A, ARHGEF28, ASAP1, FRMD5, SPNS1, FBXO17, CCND3, PIAS1, GCNT2, MCU, CDK13, THOC2, TMEM117, AKAP13, NUFIP2, FGD6, JMJD1C, FRMD3, PCNX2, PUM2, MAP3K14, ZBTB4,
LPP, ATXN2, RBPMS, PDE8A, MPRIP, FBXL20, HP1BP3, ATOSA, DENND4A, ROBO1, R3HDM2, ARID1B, ARF4, ARIH1, KANK1, SERPINE1, ASH1L, ACBD6, TAF1, VTI1A, ELMO1, NR6A1, MGAT5, LRPPRC, ELF3,
MAML2, ELP4, CYP20A1, SSH2, ATP1B3, LSM14A, PDE7A, CTSD, IGFBP4, CDC42BPA, EIF4G3, CCDC91, PLEKHH2, ESYT2, VPS54, ARID2, SETD5, SMAD3, LAMA5, INPP4B, ITGB1, ZNF638, DPY19L1, GSPT1, FBXW8,
ACTG1, MARK3, C5, WWOX, SLC38A1, SCN9A, EPHX1, HNRNPL, SLC23A1, PPP4R1, SMAD2, METTL16, RNF145, GOLM1, PCDH9, JUP, RTN4RL2, ABL2, MBTD1, CPT1A, UCK2, TAB2, GPRC5A, SREBF2, SLC38A10,
DIS3L2, NR3C1, S100A4, EZR, GCNT3, KDM4C, ANKRD44, CDK12, ZMIZ1, HERC1, LCLAT1, LRCH3, SIL1, BTBD7, SMG6, MKLN1, RNF34, WWC1, AHNAK, ADAM17, TRA2A, RRP1B, CPNE8, AKAP9, AVPI1,
M6PR, EIF2AK1, HACD2, TGFBR2, CELSR1, ATP1B1, TPM1, NBEA, FHIT, FGG, SAMD4B, CHKA, PLCB1, EGLN1, CYSTM1, FGB, INVS, CDC27, TSEN2, POLA1, RBMX, RAB5A, PHGDH, PHACTR2, TRIM37,
KLHDC10, B4GALT4, PICALM, IRS2, PGRMC1, FAM193B, POFUT3, PRSS23, RARS1, ZSWIM6, SPG11, PLA2G4A, DPP8, SHANK2, LAMB1, BAZ1B, TOGARAM1, FGFR1, OLA1, SINHCAF, RNF38, NCOR1, MTCL1, ELL2, PMEPA1,
CLDN2, EXOC6B, TRERF1, MLLT10, ZCCHC8, SCAMP2, HM13, CDS2, COMMD10, STX8, CDK17, TTC28, HIP1, KANSL1, FGD4, TMEM165, USP9X, P3H2, SDCCAG8, DUSP5, TNFSF15, TEAD1, DNASE1L1, PLCL2, ADGRG6,
ANKFY1, PCYOX1, TRPM7, PNPT1, ETF1, MPP3, SLTM, CASK, EML2, IGSF11, ABCB7, PHKA2, TFCP2, FHL2, GOLGA4, GEN1, FTO, SHTN1, SREBF1, CCNYL1, PATJ, LRRK2, CFH, SLIT3, MDM2,
FILIP1, BNIP2, SKAP2, ANXA11, MAPK1IP1L, GTF2IRD1, SLC27A2, XRCC5, FBXW7, UNK, PRPF8, UBR3, GPR39, WAC, NME7, THRB, GMDS, ETNK1, FCHSD2, TAPBP, OFD1, PDE1C, SUCLG2, FBXW11, EIF2AK4,
DIPK1A, CTDSPL, LIMD1, ACACA, NBR1, ANK3, NRAS, DPY19L3, BICRAL, NBEAL1, MAP4K3, VIM, TACC2, RABGAP1L, SEMA3C, FMN1, SLC6A6, PMM2, MACROD2, FRK, ATP6V1D, PDXK, PRKCSH, FBXL18, PDZD8,
KMT2D, PLD5, NLGN4Y, TPCN1, COG4, TMC5, UBAP2L, APPBP2, CSTPP1, NMT1, RORA, ERBB3, ETFA, RNF220, BCLAF1, RHPN2, USP34, ZNF207, EIF4G1, AFF4, ARHGAP18, CCDC47, RAPH1, B4GALT5, IL6ST,
KLHL15, DNAJC16, EIF2A, IQCB1, KIAA1671, TFG, TGFBR1, KLHL5, CACUL1, DDX17, PDIA5, CD109, OTUD5, HSP90AB1, IPO7, GNB1, CEBPZOS, RNF10, COPE, MYO10, PHC3, SLC20A2, TFF1, ZNF148, CALU,
NECTIN2, CDC123, TPM4, SYNCRIP, SOCS6, LRRFIP2, RBFOX3, PABPC1, EPB41L1, BLTP3A, RNF41, TTLL6, TMEM135, GDF15, SRPK2, TNRC18, RBM6, SCARB1, ARHGEF12, MAP2K4, ATAD1, KTN1, SLC16A5, IP6K2, DNAJC10,
NR1D2, RASA2, KDM6A, PTBP1, ANTXR1, KIF13A, HEXB, TENT4B, WARS1, TGIF1, ZFR, WDFY3, CLASP2, NUP153, CDHR3, CGGBP1, KAT6B, DZIP1, TASP1, FER, TNFRSF10A, RFX3, ABTB2, BRD7, EPM2AIP1,
ANKRD12, YIPF4, DNA2, CNNM1, CPSF3, MON2, FBXL2, PPM1H, MAGT1, SPAG9, MAGI3, LMAN2, B4GALT1, AKR1C3, THEM4, CEP295, REV1, NSD3, GPHN, CREB3L2, RASAL2, PARD6B, SMAD6, TCF12, GNA12,
GAREM1, RUFY2, KDM5A, PBX3, SYAP1, TRAK1, CMC2, FAM234A, LAPTM4A, ARID4B, RBM25, CCNY, TBCD, CTPS1, ECPAS, PON2, PAPSS2, CCAR1, INSR, CARMIL1, ECE1, SEC24C, ATP7A, BNC2, PPP1R21
